Organism: Homo sapiens
Source: Harmonizome dataset LINCS L1000 CMAP Signatures of Differentially Expressed Genes for Small Molecules
Set type: small molecule perturbation
Association: gene-small molecule associations by differential expression of gene following small molecule perturbation
Measurement: gene expression by L1000 assay

Increased expression (216):
AMOTL2 RGS16 RRAD FHL2 SOX4 KRT23 KLF10 BCL2A1 S100A9 H1-0 MT1HL1 IRF6 NEDD4L MYC TRIB1 ARG2 PPP1R15A KCNJ2 CD55 ETS1 MT1H BBOX1 VTCN1 PTGS2 NR4A2
MS4A1 TNFAIP6 IER5 CCL20 LUM MT1M NR4A3 NRG1 TUBB2A SQSTM1 SDC4 BTG2 INHBA ZC3H12A CDKN1A INSIG1 CXCL8 ANG HES1 IL6 BTG1 CHI3L1 PLK2 GADD45A CITED2
MCL1 OLFML2A PAPSS2 ADM CHIC2 SRD5A1 BIRC3 COL6A2 DUSP5 DNAJB2 1060P11.3 ADRB2 MT1F MT1X CDK7 H2AC6 ARC PRG2 ID2 BGN ZNF586 HMGCS1 FOSB ZNF331 MMP10
GATA6 PMAIP1 GPNMB NAMPT RND1 FOXO3 AHNAK2 ZFP36 TGIF1 CTSK MMP9 CD24 H1-2 TNFRSF12A NRIP1 TUFT1 RUBCNL HILPDA DEPP1 TSC22D1 NCF2 LDLR IER2 MT1G DHCR24
PIM1 EMP1 KLK5 BACH1 EZR ENC1 DDIT3 MAFB CA2 RETREG1 EFHD1 THBD SERPINA1 NFIL3 GEM DUSP1 PLAUR RGS2 PHLDA2 HMOX1 VEGFA MMP1 SERPINE1 PLAU NR4A1
MMP7 GPRC5A MT2A FEM1C SERTAD2 PDLIM5 FTH1 MMP3 STC1 GSN KLF2 IGFBP3 TMEM45A EFNA1 DNAJB1 PDGFA CD40 HCAR3 RND3 BMP2 KCNK1 MS4A3 KLF6 LST1 EGR1
SRGN CLC OSBPL10 FZD7 TMEM158 MPO IL11 TNFAIP3 FOSL2 CCN2 GLRX PLAT STAR LIF ETS2 DNAJB9 HSPA6 XIST KDM3A MAFF SIK1 SAT1 GADD45B RNASE4 ADAMTS1
OSER1 CXCL1 IER3 JUN KRT6B CCNL1 ATF3 SLC2A3 HBEGF PFKFB3 PTP4A1 STX1A FOS STK17A EGR3 SOD2 NEFL JUNB VAMP1 MMP12 JUND SOX9 CDKN1C MT1E ZFP36L2
RHOB HBB EDN1 CDKN2AIP CCN1 PLIN2 ACKR3 PHLDA1 NFKBIA RYBP BHLHE40 S100A8 JAG1 UGCG DEFA4 GDF15

Decreased expression (49):
ABCD3, PSCA, CBX5, BST2, PAM, PDE10A, SUV39H1, COCH, SEPHS1, RPS4Y1, SLC15A2, BMI1, CNOT4, SRPX, TUBGCP3, NIBAN1, MTDH, DACH1, PCP4, ASPH, SENP6, HSPA1A, PPARG, LGALS3BP, TASOR,
CCNF, TSPAN3, NUP62, TYRP1, PLCB1, ACOT9, WSB2, PRDX4, SNX6, DKK1, PODXL, HOXB7, GDE1, LAMC1, HLTF, TGFBR2, RBP1, LBR, TSPAN8, NFIB, TM9SF2, FLRT2, SYNE3, TSPYL5

Set: BRD-K98824517_-666_A375_6.0_h_10.0_um
